Silenced gene: MCM10
Species: Homo sapiens
Database: CM4AI KOLF21J CRISPRi Gene Perturbation Atlas, Harmonizome

Up-regulated genes (225):
ZAR1L CAGE1 GUCY1B1 SRCIN1 TMEM200C KCNMB3 USP18 SLC29A4 KCTD11 COMMD8 IGFBP3 AOAH SLC44A4 GABARAPL2 MBLAC2 LAMA2 KCTD19 PADI3 DKC1 GNG2 NMNAT1 PKD1L2 EID3 ATP2C2 TRIM50
ICAM3 CLCN2 DIRAS1 COL16A1 LIPG ALPK1 MT1E AP4M1 USP4 CYTH2 ERP44 DTX3L GRIN2C OCA2 ZNF79 STRA6 MATN3 IFIT5 TMEM100 MYNN RSPO4 MYO3B CRTAC1 M1AP SLC27A6
GLYATL1 GABRQ FLACC1 RASL12 ALG1L2 LMOD1 LFNG CBLN1 DAB2 CCDC157 TBC1D30 MFAP4 ADM2 ZNF502 HERC6 TAX1BP3 CORO2B TCF15 CLIP3 WRAP73 SGSH WDR5 HPS6 DDX39B N4BP2L1
BICC1 IL27RA H2AC12 OMA1 TTC16 RBM11 PRKAG1 TRIM14 PLEKHM3 ZFPM2 PCDH9 C2orf92 MAGEA4 MOGAT1 CAMK2N1 CRIP2 LAMTOR4 TOGARAM2 JCAD AKR7A3 F8 TRMT13 HPSE2 SETD7 LCTL
FOXP4 RAG2 CSGALNACT1 HPD PDZK1 LGR6 LY6G5B DUSP19 TSPEAR MIP N4BP1 GABRA1 PAOX ASAP1 PPP1R15A SAMD13 HAS2 GEM SYCP2L ITLN2 PLEKHA2 FRMPD2 ACTG2 ARRDC4 ZNF667
SLC17A7 LDHD HACL2 CCDC152 TUT1 MRO DENND1C PTPN6 GABRA3 PKD1 TEKT3 MMP28 FAM8A1 MFSD1 ZNF668 IL1RAP ZNF155 TMEM186 H3C10 MOG USF1 DDX43 WDR72 PCDH17 SLC16A5
MSR1 VASN COL6A2 B3GNT8 KCNC4 EMILIN1 ESRP2 ZNF776 PRRG2 H2BC12 EIF3H SERPINF2 AMPD3 HDX PTPN1 OTUD6A CSAD IDI2 SPDYE2 ZSCAN2 PTPN20 IFITM10 CC2D1B PRIMA1 C19orf38
BTBD6 TLDC2 FZD8 PPP2R2A SSTR2 PLA2G6 MIPEP HLA-A H2BC18 TULP1 FKBP7 MAGEE1 DAAM2 INSYN2A CKMT2 ARC ETV2 MYBPC2 TTC5 IQANK1 FXYD1 PINK1 APOBEC3D DNAH6 SERTAD1
ZNF488 PWWP3B MCEE INPP5E SIGLEC10 MOCS3 TEX29 DYNC1I2 BTBD18 TNFRSF25 NOS1 LRRC9 EIF4EBP3 TRIM54 NRG4 SLC5A10 CFAP46 CIDEB ECSCR UFM1 MAPKAPK3 PTPRR STAR NFAM1 ZNF784
